BRD-K99252563_QL-XII-47_HME1_24_h_1.11_um
Homo sapiens, Harmonizome dataset LINCS L1000 CMAP Signatures of Differentially Expressed Genes for Small Molecules

Set type: small molecule perturbation
Association: gene-small molecule associations by differential expression of gene following small molecule perturbation
Measurement: gene expression by L1000 assay

Increased expression (154):
SOX9, ARIH1, MAFF, ABCC1, AKR1C1, SERPINA1, KCMF1, SPINK1, SWAP70, CXCR4, SLC35F2, DUSP1, AGFG1, AHNAK, SERTAD2, NRG1, WDR43, AKR1C2, JUN, ANXA1, LIMCH1, REG1A, CD36, KLF6, SIRT1,
KRT17, RNMT, ETS1, GALE, FEZ2, COBL, CCND1, GLS, ADGRG2, MIR22HG, QKI, RBM34, FTH1, KDM5D, KRAS, SATB2, MARCHF7, ARAP2, BTG3, BMP2, HMOX1, CLDN3, PAEP, SLC7A11, ATG101,
ATF3, TNPO1, DNAJB2, VEGFA, IER3, NCF2, FOSL1, RGCC, GADD45B, RND3, EIF2S1, VAPA, FGF2, SRSF7, RALA, PTBP2, DSP, SNAPC1, TRIB1, UBR4, KYNU, FBXO11, CDK6, LIF, RBM47,
BRD2, FNTA, SH3BP5, KPNA4, SNX11, TUBB2A, TUBB2B, NOL7, CLGN, AHNAK2, PSMD9, CYP1A1, TFE3, GPRC5A, ZNF451, GOLGA8A, ISG20, NOTCH2NLA, MED13, HBEGF, FOXD1, SNCA, PDZK1IP1, AKR1C3, CPS1,
SAT1, PPP1R15A, GMFB, LGALS3, TGIF1, SERPINB2, CYP1B1, TYMP, CRABP1, SQSTM1, STC2, IRS2, CX3CR1, ATF4, BIRC2, RIOK3, KLF10, TUT7, FKBP1B, UPP1, DLX2, XBP1, EGFR, CSGALNACT2, IER5,
TBL2, NBPF10, TXNRD1, 1060P11.3, KLF4, SCGB2A2, LHFPL2, STX1A, EPCAM, SEC61G, FGL1, CXCL8, KDM5B, IFRD1, CGRRF1, CSNK1A1, DDX3Y, GADD45A, TMPRSS3, SCG5, UGDH, TNFRSF12A, IER2, CD24, PEG3,
FGF13, YTHDC1, KCTD5, SLC30A1

Decreased expression (152):
ACTA2, ADAM10, ADD3, ADGRF5, ADI1, AEBP1, AHCY, ALDH1A1, ALDH7A1, ALDOC, AQP1, ARHGDIB, ATP6V0E2, B3GNT1, BDH1, BGN, C7, CALD1, CALM3, CALR, CANT1, CAV1, CCNA2, CCNG1, CD200,
CEACAM1, CEMIP2, CETN2, CFH, CFI, COL1A1, COL1A2, COL3A1, COL4A1, COL6A3, CRELD2, CRTAP, CST3, CSTA, CXCL12, CXCL9, DAG1, DCN, DDIT4, DEPTOR, DHCR7, DPYSL2, EIF4EBP1, ENPP2, FASN,
FDFT1, FHL1, FUCA1, GALNT12, GLUD1, GLUD2, GPD1L, GYPC, HADH, HMGCS1, HNMT, HOXB2, HSP90B1, HSPA8, HSPB1, HTRA1, IFI16, IGFBP4, IGFBP7, IGL, INSIG1, ISYNA1, KAZN, KIF20A, LAMB1,
LAPTM4B, LGALS3BP, LIG1, LIPA, LOXL1, LUM, LY6E, MAGED1, MAN1C1, MANSC1, MCAM, MGAT4A, MGP, MPZL2, MSMO1, MTMR4, MYCBP, NAP1L1, NCAPG2, NDN, NNMT, NT5DC2, PAM, PARP1, PBX1,
PCBD1, PCLAF, PDCD6, PDIA4, PHGDH, PLTP, POSTN, PPP1R3C, PRSS23, PSCA, PSIP1, PSME1, PTGIS, RAC2, RBPMS, RCN2, RGS1, RGS2, RGS5, RPA1, RPA3, RPN2, RRM2, RTN1, SCARB2,
SCD, SELENOP, SKP2, SMC2, SNX10, SPARC, SQLE, SRGN, ST3GAL5, STMN1, SULF1, TBC1D16, TGFBR2, THBS1, THBS2, TIMELESS, TIMP3, TMEM97, TMSB15A, TMT1A, TNC, TNFRSF21, TNFSF10, TSC22D3, TSPYL4,
TUBB, VCAM1
